CRCGN015_HEPG2_48H:P10
Homo sapiens, Harmonizome dataset Carcinogenome Chemical Perturbation Carcinogenicity Signatures

megestrol 99.64 um perturbation at 48 h in HEPG2 (Carcinogenome)

Set type: small molecule perturbation
Association: gene-small molecule perturbation associations by differential expression of gene following small molecule perturbation
Measurement: gene expression by L1000 assay

Increased expression (8):
DCUN1D4, GFOD1, CEBPD, SLC1A4, KAT2B, SNX10, EDEM1, ASNS

Decreased expression (19):
- LYPLA1 (lysophospholipase 1)
- YME1L1 (YME1 like 1 ATPase)
- PDLIM1 (PDZ and LIM domain 1)
- PLIN2 (perilipin 2)
- MAPK13 (mitogen-activated protein kinase 13)
- HEATR1 (HEAT repeat containing 1)
- ALDH1A1 (aldehyde dehydrogenase 1 family member A1)
- NT5DC2 (5'-nucleotidase domain containing 2)
- CEBPZ (CCAAT enhancer binding protein zeta)
- ID2 (inhibitor of DNA binding 2)
- IDI1 (isopentenyl-diphosphate delta isomerase 1)
- IER3 (immediate early response 3)
- MTFR1 (mitochondrial fission regulator 1)
- S100P (S100 calcium binding protein P)
- DDX10 (DEAD-box helicase 10)
- LYPLA1-TCEA1 (LYPLA1-TCEA1 readthrough)
- ELOC (elongin C)
- ISG20L2 (interferon stimulated exonuclease gene 20 like 2)
- ZNF430 (zinc finger protein 430)
